CPC017 MCF7 6H-digoxin-10.0
Homo sapiens, Enrichr library LINCS L1000 Chem Pert

Set type: genes differentially expressed after treatment with a drug or compound
Resource: https://clue.io/

Up-regulated or higher (113):
- ZC3H7B (zinc finger CCCH-type containing 7B)
- CHD8 (chromodomain helicase DNA binding protein 8)
- DYRK1B (dual specificity tyrosine phosphorylation regulated kinase 1B)
- TAF1A (TATA-box binding protein associated factor, RNA polymerase I subunit A)
- CACNG4 (calcium voltage-gated channel auxiliary subunit gamma 4)
- LAMB4 (laminin subunit beta 4)
- BDH2 (3-hydroxybutyrate dehydrogenase 2)
- CFH (complement factor H)
- IGKC (immunoglobulin kappa constant)
- KIF5C (kinesin family member 5C)
- OGFRL1 (opioid growth factor receptor like 1)
- BNIP3 (BCL2 interacting protein 3)
- HACD3 (3-hydroxyacyl-CoA dehydratase 3)
- CEP104 (centrosomal protein 104)
- BAP1 (BRCA1 associated deubiquitinase 1)
- ZXDC (ZXD family zinc finger C)
- POU3F2 (POU class 3 homeobox 2)
- GMFB (glia maturation factor beta)
- AMDHD2 (amidohydrolase domain containing 2)
- SPAG7 (sperm associated antigen 7)
- BCL6 (BCL6 transcription repressor)
- ARHGAP28 (Rho GTPase activating protein 28)
- NUP93 (nucleoporin 93)
- AKR1A1 (aldo-keto reductase family 1 member A1)
- BLVRB (biliverdin reductase B)
- IQGAP1 (IQ motif containing GTPase activating protein 1)
- COL10A1 (collagen type X alpha 1 chain)
- AASS (aminoadipate-semialdehyde synthase)
- CD44 (CD44 molecule (IN blood group))
- GOLGA2 (golgin A2)
- BLTP1 (bridge-like lipid transfer protein family member 1)
- RAD50 (RAD50 double strand break repair protein)
- GPR107 (G protein-coupled receptor 107)
- ZKSCAN5 (zinc finger with KRAB and SCAN domains 5)
- CDKN2D (cyclin dependent kinase inhibitor 2D)
- CCKBR (cholecystokinin B receptor)
- ADAMTS7 (ADAM metallopeptidase with thrombospondin type 1 motif 7)
- ZWINT (ZW10 interacting kinetochore protein)
- BIN1 (bridging integrator 1)
- USP14 (ubiquitin specific peptidase 14)
- GOLGA1 (golgin A1)
- PPP2R5B (protein phosphatase 2 regulatory subunit B'beta)
- DDX28 (DEAD-box helicase 28)
- USP22 (ubiquitin specific peptidase 22)
- EPS8L1 (EPS8 signaling adaptor L1)
- DLGAP2 (DLG associated protein 2)
- DPYSL3 (dihydropyrimidinase like 3)
- CACNG5 (calcium voltage-gated channel auxiliary subunit gamma 5)
- DKK3 (dickkopf Wnt signaling pathway inhibitor 3)
- APOO (apolipoprotein O)
- HEMK1 (HemK methyltransferase 1, mitochondrial release factors N(5)-glutamine)
- TMCO1 (transmembrane and coiled-coil domains 1)
- ADCYAP1 (adenylate cyclase activating polypeptide 1)
- HIGD2A (HIG1 hypoxia inducible domain family member 2A)
- CLCN7 (Cl-/H+ antiporter 7)
- BTN2A2 (butyrophilin subfamily 2 member A2)
- HOXA1 (homeobox A1)
- CPA2 (carboxypeptidase A2)
- ANGPTL2 (angiopoietin like 2)
- NPR2 (natriuretic peptide receptor 2)
- C1QA (complement C1q A chain)
- KCNK1 (potassium two pore domain channel subfamily K member 1)
- BHLHE40 (basic helix-loop-helix family member e40)
- NEU2 (neuraminidase 2)
- THAP1 (THAP domain containing 1)
- LDB1 (LIM domain binding 1)
- KANSL2 (KAT8 regulatory NSL complex subunit 2)
- HUS1 (HUS1 checkpoint clamp component)
- C11orf71 (chromosome 11 open reading frame 71)
- NEMP1 (nuclear envelope integral membrane protein 1)
- PREPL (prolyl endopeptidase like)
- LAP3 (leucine aminopeptidase 3)
- XK (X-linked Kx blood group antigen, Kell and VPS13A binding protein)
- SORBS3 (sorbin and SH3 domain containing 3)
- COX7C (cytochrome c oxidase subunit 7C)
- PAGR1 (PAXIP1 associated glutamate rich protein 1)
- UTP14A (UTP14A small subunit processome component)
- OGT (O-linked N-acetylglucosamine (GlcNAc) transferase)
- PGRMC1 (progesterone receptor membrane component 1)
- CTRL (chymotrypsin like)
- CUL4B (cullin 4B)
- CCL18 (C-C motif chemokine ligand 18)
- ARID5B (AT-rich interaction domain 5B)
- ADAM17 (ADAM metallopeptidase domain 17)
- FOXF1 (forkhead box F1)
- GPR137 (G protein-coupled receptor 137)
- HIGD1B (HIG1 hypoxia inducible domain family member 1B)
- CASKIN2 (CASK interacting protein 2)
- NABP1 (nucleic acid binding protein 1)
- STUM (stum, mechanosensory transduction mediator homolog)
- GABRB3 (gamma-aminobutyric acid type A receptor subunit beta3)
- TLCD3A (TLC domain containing 3A)
- JPT2 (Jupiter microtubule associated homolog 2)
- HOMER2 (homer scaffold protein 2)
- HNF4G (hepatocyte nuclear factor 4 gamma)
- ATP6V0A1 (ATPase H+ transporting V0 subunit a1)
- PKP3 (plakophilin 3)
- PRCP (prolylcarboxypeptidase)
- CARMIL1 (capping protein regulator and myosin 1 linker 1)
- CYLD (CYLD lysine 63 deubiquitinase)
- CCDC59 (coiled-coil domain containing 59)
- GTF2E2 (general transcription factor IIE subunit 2)
- BAG4 (BAG cochaperone 4)
- PDE4A (phosphodiesterase 4A)
- CAPN10 (calpain 10)
- ZXDB (zinc finger X-linked duplicated B)
- CCND2 (cyclin D2)
- DNAI2 (dynein axonemal intermediate chain 2)
- ITCH (itchy E3 ubiquitin protein ligase)
- SH3BP5 (SH3 domain binding protein 5)
- AURKA (aurora kinase A)
- ECH1 (enoyl-CoA hydratase 1)
- BMP5 (bone morphogenetic protein 5)

Down-regulated or lower (76):
TIMCC B4GALT7 NHLRC2 HSPH1 TRAPPC6A ATXN7L1 PRDM14 ZSCAN12 DOCK6 BEX4 TAT FBLN1 DLK2 GALR3 KCNQ4 NPEPL1 ETF1 FSHB TRIB3 GATA3 LPGAT1 CREM IL1B CTSD ASAP3
HLA-DRA GFI1 ANAPC5 ATG14 ARNT2 ARHGAP15 DDR1 GPR161 HUNK HELZ CD69 FHL1 ZNF669 FAM135A CD24 PPP1R16B HOXA10 VIPAS39 COPB2 SPINK2 PAK6 JMJD7 ZPBP HRH3 LHX1
TIAM1 NT5C CSNK1A1 AP1S2 CPA4 ELAVL1 AFM FOXO4 NT5DC2 COASY MAGI1 CFAP410 DNAI1 GABPB1-IT1 MNAT1 ZNF586 CRY2 WASHC4 ATF7IP ILF2 IPO13 LYRM1 BBIP1 ETFB NRAS
IL6ST
